CPD001 MCF7 24H-isotretinoin-10.0
Homo sapiens, Enrichr library LINCS L1000 Chem Pert

Set type: genes differentially expressed after treatment with a drug or compound
Resource: https://clue.io/

Up-regulated or higher (45):
ACO2 ACSBG1 ADH5 ADRA1A AICDA AKT1 APIP ARID5B BAZ2B BET1 BEX4 BNC2 CDKN2D CEP76 CLOCK CPD DICER1 DR1 FDFT1 HNRNPA3 HSPA13 ID4 IFT122 IPO7 IQGAP1
KCNMA1 MLEC MPZL1 NUS1P3 PHKA1 PLCE1 POP4 PROS1 PTPRA RAC2 RECK TAFAZZIN TCP11L1 TP53BP1 TRIM13 TRPV6 TXNRD1 USP14 VAMP3 ZNF451

Down-regulated or lower (43):
NVL DFFA CGREF1 FBRS IFNA2 COCH ALDOC PAK4 MAPKAPK5 ATAD2 CLSTN3 BMPR1A ZNF79 NRSN2 ETAA1 ZNHIT2 CD3G BEND5 ATP6V0C ZNHIT6 ZNF783 GNAI3 CASP10 ZNF787 NET1
DYNLL1 DNAJA2 ADM WIPF2 FXR1 MEST CLCNKB GPR161 HLF NRTN ANK3 HLTF PIGB ESYT1 DENR APLNR EPN2 ZNHIT3
